CRCGN010_HEPG2_24H:L06
Homo sapiens, Harmonizome dataset Carcinogenome Chemical Perturbation Carcinogenicity Signatures

edaravone 1.26 um perturbation at 24 h in HEPG2 (Carcinogenome)

Set type: small molecule perturbation
Association: gene-small molecule perturbation associations by differential expression of gene following small molecule perturbation
Measurement: gene expression by L1000 assay

Increased expression (26):
SQOR, PPARG, UBQLN2, PRR15L, MSRA, ABCC5, E2F2, IKZF1, RAB11FIP2, FPGS, DYNLT3, CXCR4, BAD, CSK, GPATCH8, ENY2, MTERF3, CYCS, SFTPB, MAST2, ANO1, ZFP36, NUDT9, CYB561, VGLL4,
ST6GALNAC2

Decreased expression (26):
- HSD17B11 (hydroxysteroid 17-beta dehydrogenase 11)
- UBE3C (ubiquitin protein ligase E3C)
- IARS2 (isoleucyl-tRNA synthetase 2, mitochondrial)
- CCNB2 (cyclin B2)
- TARBP1 (tRNA guanosine 2 -O-methyltransferase TARBP1)
- KDM3A (lysine demethylase 3A)
- PCNA (proliferating cell nuclear antigen)
- TLCD3A (TLC domain containing 3A)
- POLR2I (RNA polymerase II subunit I)
- TLE1 (TLE family member 1, transcriptional corepressor)
- TM9SF3 (transmembrane 9 superfamily member 3)
- HMGCS1 (3-hydroxy-3-methylglutaryl-CoA synthase 1)
- DDX3Y (DEAD-box helicase 3 Y-linked)
- LDHD (lactate dehydrogenase D)
- ZMIZ1 (zinc finger MIZ-type containing 1)
- STAMBP (STAM binding protein)
- TBCB (tubulin folding cofactor B)
- ZNF146 (zinc finger protein 146)
- VDAC1 (voltage dependent anion channel 1)
- TMEM147 (transmembrane protein 147)
- TLR4 (toll like receptor 4)
- NGRN (neugrin, neurite outgrowth associated)
- GPATCH1 (G-patch domain containing 1)
- LRFN3 (leucine rich repeat and fibronectin type III domain containing 3)
- SDHAF1 (succinate dehydrogenase complex assembly factor 1)
- COX6B1 (cytochrome c oxidase subunit 6B1)
